# Expression In Quadriceps Muscle Of 3 Mon Mbnl1 KO Myotonic Dystrophy Mice GSE14691

Organism: Mus musculus
Source: Enrichr library HDSigDB Mouse 2021
Set type: gene signatures collected for Huntington's disease research
Resource: https://www.hdinhd.org/

Genes (1080):
Abcc5, Abcf2, Abhd8, Ablim1, Abracl, Acad9, Acer2, Acot10, Acot7, Actn2, Actr1b, Actr3b, Acvr2a, Acyp1, Adamtsl1, Adamtsl4, Adcy9, Adi1, Aff4, Afmid, Aga, Agpat3, Agrn, Agtpbp1, Ahnak2,
Aig1, Ak4, Akirin2, Akr1a1, Alad, Aldh1l2, Alkbh5, Alpl, Amd1, Amigo1, Amotl1, Amz2, Anapc16, Angpt1, Ank3, Ankrd1, Ankrd10, Ankrd37, Anxa1, Anxa2, Anxa4, Aopep, Ap1ar, Ap1s2, Ap4e1,
Apbb3, Apol6, App, Ar, Arfgap2, Arfrp1, Arhgap44, Arhgef12, Arhgef37, Arl6ip5, Armc8, Armh4, Arnt2, Arpp19, Arpp21, Arrdc3, Art3, Asap2, Asb10, Asb12, Asb5, Asf1a, Ash1l, Aspa, Asph,
Aspn, Aspscr1, Asrgl1, Ate1, Atmin, Atp11a, Atp1a2, Atp1b4, Atp2a2, Atp2b3, Atp6v1b2, Atp8a1, Atp9a, Atpsckmt, Atrnl1, Atxn10, B3gnt2, Banp, Bbip1, Bcar3, Bex1, Bgn, Bicd2, Birc5, Bmpr2,
Btaf1, C1galt1, C1qtnf3, C2cd2, Cacng1, Calm1, Calm3, Calml4, Camk1d, Camk2a, Camk2b, Camk2d, Camsap1, Camta1, Capn3, Capn7, Caprin1, Card10, Casp12, Cblb, Ccdc136, Ccdc141, Ccdc146, Ccdc43, Ccdc47,
Ccdc50, Ccdc6, Ccdc69, Ccdc91, Ccl11, Ccn1, Ccn3, Ccndbp1, Ccng2, Ccni, Ccnk, Ccpg1, Cd109, Cd276, Cd44, Cd68, Cdc37l1, Cdc40, Cdc42, Cdc50a, Cdc73, Cdh13, Cdk19, Cdk6, Cdkl2,
Cdkn1a, Cebpd, Cebpg, Celf2, Cenpv, Cep350, Cept1, Cetn3, Cfap36, Cflar, Cgrrf1, Chm, Chml, Chodl, Ciart, Cilp, Cited2, Clcn1, Cmc2, Cndp2, Cnksr1, Cnot4, Cntf, Cntnap2, Coasy,
Cobl, Cog6, Cog8, Col14a1, Col24a1, Col4a1, Col7a1, Col8a1, Comp, Coq10b, Cpd, Cpeb1, Cpeb2, Cpne2, Cpsf1, Crcp, Crhr2, Crispld2, Crot, Cspg4, Ctnna3, Ctr9, Ctsb, Ctsc, Ctss,
Ctxn3, Cuedc1, Cux1, Cuzd1, Cxcl14, Cyb5d2, Cyb5r3, Cyld, Czib, Dab2, Dagla, Daglb, Dcaf5, Dclk1, Dcun1d2, Ddhd2, Ddit4l, Dennd1b, Dennd4c, Depp1, Deptor, Dgcr6, Dgkz, Dhdh, Dhps,
Dicer1, Dixdc1, Dkc1, Dmp1, Dnaja1, Dnajb14, Dnajb2, Dnajc13, Dnajc16, Dnajc21, Dnajc27, Dock10, Dot1l, Dpp9, Dtna, Dtwd2, Dtx3l, Dus2, Dusp19, Dusp8, Dynll2, Dyrk2, Ece2, Ecpas, Eda2r,
Edem1, Edil3, Eed, Efcab6, Efhd1, Egln3, Ehd4, Eid1, Eid2, Eif1, Eif2d, Eif4a1, Eif4e2, Eif4ebp2, Ell2, Eloc, Elp3, Emc1, Emc10, Enho, Enox2, Eny2, Epb41, Epn2, Eps15,
Ercc6l2, Evc, Evi2a, Exd1, Exoc6, Exoc7, F2r, Faap100, Fabp5, Fads6, Fam120c, Fam131a, Fam13a, Fam171b, Fam241a, Fam78a, Fbl, Fbln2, Fbp2, Fbxl16, Fbxl17, Fbxl20, Fbxo28, Fbxo31, Fbxw5,
Fem1c, Fgfbp3, Fhl1, Fhod1, Filip1l, Flnc, Flrt2, Fmo2, Fndc10l, Fndc5, Fnta, Fntb, Frat2, Fstl1, Fundc1, Fundc2, Fyco1, G0s2, Gabbr1, Gadd45b, Galns, Galnt1, Galnt15, Galnt7, Gatad2b,
Gbe1, Gbp2b, Gca, Gch1, Gcsh, Gdap1, Gfm1, Gfpt2, Gga2, Ghr, Gimap6, Glul, Gna13, Gng2, Gnpnat1, Gon4l, Gorasp1, Gosr2, Gpatch8, Gpcpd1, Gpd1, Gpd2, Gpnmb, Gpr146, Gpr34,
Gprc5b, Gpt2, Gpx1, Gramd1b, Grb14, Grb2, Grem2, Grina, Grk2, Gtf2a1, Gtpbp2, Gys1, Gys2, H2ac19, H2ac20, H2aj, H2ax, H3c13, H6pd, Hacl2, Hal, Haus1, Hcfc1r1, Hcfc2, Heca,
Helb, Hexb, Hexim1, Hfe, Hif1an, Hip1, Hipk2, Hlx, Hmgb3, Hmgn2, Hmgn3, Hnrnpa1, Hnrnpa2b1, Hnrnpd, Hnrnpdl, Homer1, Homer2, Hook1, Hoxa10, Hoxc10, Hps5, Hsd3b7, Hsf2bp, Hspa2, Hspb3,
Hspb7, Htatip2, Htra1, Ice1, Ide, Idh1, Iffo1, Ifi27l2b, Ifih1, Ifit2, Ifit3, Ifitm2, Ifngr2, Ift22, Igbp1, Igf2, Igfbp5, Ighm, Il13ra1, Il15, Impact, Inca1, Inpp4a, Inppl1, Ip6k2,
Ipmk, Iqgap1, Irf5, Irf9, Irs1, Irx3, Itga5, Itgav, Itgb1, Ivd, Jade1, Kalrn, Kank1, Kbtbd11, Kcmf1, Kcna7, Kcnab1, Kcnb1, Kcnc1, Kcnc4, Kcnma1, Kcnq4, Kcnq5, Kdm5a, Khdc4,
Khnyn, Kif1c, Kif2a, Klf4, Klf5, Klhdc1, Klhl23, Klhl41, Kmt5a, Kpna3, Kpna4, Krabd3, Krt18, Krt222, L3mbtl3, Lactb2, Lamtor1, Lancl1, Laptm4b, Larp1b, Lats2, Lbr, Lce1g, Lgals3, Lgals3bp,
Lgals9, Lgi1, Lgr4, Lifr, Lims1, Lmcd1, Lmna, Lnpk, Lpin1, Lpl, Lrp11, Lrp2bp, Lrp6, Lrrc20, Lrrc38, Lrrc3b, Lrrn1, Lsm14a, Lta4h, Ly6e, Lynx1, Lypd6, Lyrm2, Lztfl1, Macf1,
Mad2l1bp, Maf, Magohb, Maip1, Malat1, Mamdc2, Map1a, Map2k2, Map2k3, Map4, Mapk8ip3, Mapkap1, Marchf5, Mark2, Matr3, Mavs, Mbnl1, Mcam, Mcat, Mcrs1, Me1, Mecr, Med20, Med25, Med26,
Meg3, Mettl14, Mettl15, Mettl21a, Mgp, Mia3, Mib1, Micall1, Micu2, Mkln1, Mknk2, Mkrn1, Mllt3, Mmd, Mmp2, Mob1b, Mob2, Morn2, Mppe1, Mprip, Mrc1, Mrln, Mrpl48, Mrpl9, Mrps12,
Ms4a7, Msrb1, Msrb3, Msto1, Mtap, Mtarc2, Mtfr1, Mthfd2l, Mtx2, Mtx3, Mustn1, Mvb12b, Mvp, Mybpc1, Mybph, Myh10, Myh3, Myh6, Myh7, Myh8, Myl12b, Myl2, Myl4, Myo1a, Myo5a,
Myof, Mzt1, Naa15, Naa16, Nacc2, Naprt, Narf, Nbr1, Ncam1, Ncf4, Ncoa4, Ncs1, Ndrg1, Ndrg3, Necap2, Nek7, Nes, Neu2, Nfatc2, Nfkbia, Nhsl1, Nin, Nkain1, Nmrk2, Noct,
Nol3, Nop16, Nosip, Nox4, Npc1, Nploc4, Npr2, Nr3c1, Nr4a2, Nras, Nrbf2, Nrip1, Nsa2, Nt5c, Nt5c2, Nucks1, Nudt16, Nudt5, Nudt6, Nup50, Nus1, Nxn, Obscn, Obsl1, Ociad2,
Odc1, Odf2, Oga, Opn1mw, Opn3, Optn, Orc3, Orc4, Ormdl1, Osbpl6, Osgin1, Otub2, Otulin, P2rx6, P2ry14, P3h2, P4ha1, P4ha2, Pacrg, Pacs2, Pafah1b1, Paip2b, Pak1, Pam, Paqr9,
Pard3, Pcbd2, Pcbp4, Pcgf6, Pcmt1, Pcp4l1, Pcyox1, Pde10a, Pde12, Pde4b, Pde8a, Pdf, Pdlim3, Pdlim7, Pdrg1, Pds5b, Pdxdc1, Pdxk, Perp, Pex11a, Pex6, Pfkfb1, Pfkfb3, Pgm1, Pgm2l1,
Pgm5, Phf2, Phf20l1, Phgdh, Phkb, Phkg2, Phlda3, Phyhd1, Phykpl, Pi16, Pi4kb, Pias2, Pibf1, Pigbos1, Pigo, Pigq, Pigv, Pigx, Pik3cb, Pja1, Pkdcc, Pla2g12a, Pla2g7, Plaat1, Plcb4,
Plcd4, Plek, Plekha2, Plekhb1, Plekhb2, Plekho1, Plin5, Plp2, Plpbp, Plpp3, Plpp5, Pmepa1, Pmm1, Pnrc2, Pofut1, Pold4, Polk, Polr1d, Popdc1, Postn, Ppargc1b, Ppat, Ppfibp1, Ppic, Ppm1k,
Ppm1l, Ppp1cc, Ppp1r12b, Ppp2r1b, Ppp2r5c, Ppp4r2, Prcc, Prdm2, Prepl, Prg4, Prkaa2, Prkab2, Prkar2a, Prkcd, Prkci, Prkcz, Prkd1, Prkg1, Prom1, Prpf4, Prrc1, Prune2, Psmc6, Psmd4, Psmd5,
Ptk2, Ptms, Ptp4a1, Ptprd, Pttg1ip, Ptx3, Pum3, Pxdn, Qser1, Qsox1, Rab10, Rab11fip5, Rab12, Rab13, Rab21, Rab3ip, Rab40b, Rabep1, Rabgap1l, Rad52, Rala, Ran, Ranbp3, Rars2, Rasa2,
Rbfox1, Rbm38, Reep1, Reep3, Reep5, Ret, Retreg1, Retsat, Rfesd, Rfx2, Rfx5, Rfxap, Rgcc, Rgs2, Rhobtb2, Riiad1, Ripor2, Rmdn1, Rnf11, Rnf115, Rnf122, Rnf123, Rnf126, Rnf13, Rnf130,
Rnf157, Rnf168, Rnf170, Rock2, Rom1, Rora, Rph3al, Rpia, Rps3, Rps6ka3, Rrad, Rras, Rrm2, Rrm2b, Rtn3, Rtn4, Rtp4, Runx1, Rusc2, Rxra, Rxrg, S100a4, Sacs, Sap30, Sat1,
Satb1, Sbk1, Sc5d, Scn4b, Scnm1, Scp2, Scrn3, Sctr, Sdf4, Sec14l5, Sec24a, Sec61g, Selenot, Septin11, Septin8, Serhl, Serinc2, Serinc3, Serinc5, Sesn3, Sestd1, Sfmbt1, Sft2d2, Sgcg, Sgf29,
Sgip1, Sgms2, Shmt1, Sike1, Sin3a, Six2, Slc15a4, Slc15a5, Slc16a10, Slc16a9, Slc20a1, Slc22a4, Slc25a12, Slc25a36, Slc25a42, Slc25a51, Slc26a6, Slc27a1, Slc2a1, Slc35a2, Slc37a4, Slc38a4, Slc41a3, Slc43a2, Slc47a1,
Slc8a3, Slc9a2, Slc9a6, Slco5a1, Sln, Smad1, Smad3, Smarca5, Smox, Smtnl1, Snap47, Snhg8, Snn, Snrpd3, Snrpn, Snurf, Snx13, Snx3, Sod2, Sorbs1, Sort1, Sos1, Sos2, Sox18, Sox6,
Sox7, Spag5, Spast, Spcs2, Speg, Spg11, Spns2, Spon1, Spp1, Spsb1, Sptssa, Sqor, Sra1, Srebf1, Srgap2, Srpk2, Srpx2, Srsf10, Sspn, Ssx2ip, St3gal2, St6galnac4, St7l, St8sia2, Stau2,
Stk17b, Stmn1, Strbp, Strn4, Stub1, Stxbp4, Styx, Sulf1, Sun2, Sync, Syncrip, Synj1, Synpo2l, Sytl2, Tab2, Taf12, Tafa5, Tagap, Tardbp, Tbc1d1, Tcaf1, Tcaim, Tceal3, Tceal5, Tceal7,
Tceal8, Tcf25, Tec, Tecpr2, Tent4b, Thbd, Thbs3, Thbs4, Tiam1, Tjap1, Tlcd4, Tln1, Tln2, Tlr4, Tmed10, Tmem109, Tmem143, Tmem183a, Tmem186, Tmem201, Tmem267, Tmem268, Tmem38b, Tmem41b, Tmem50b,
Tmem52, Tmem62, Tmem64, Tmpo, Tmtc1, Tnc, Tnfrsf19, Tnfrsf1a, Tnfrsf21, Tnip1, Tnks, Tnnc1, Tnni1, Tnnt1, Tnnt2, Tomm20, Top1, Tor1aip2, Tor3a, Tpm1, Tpm3, Tppp, Tppp3, Traf3, Tram2,
Trappc6b, Trdn, Trim37, Trim47, Trim7, Trip12, Trpm7, Tsacc, Tsc22d2, Tspan13, Tspan14, Ttc19, Ttc39c, Ttll7, Tuba4a, Tubb6, Twsg1, Uba7, Ube2b, Ube2d3, Ube2g2, Ube2h, Ube2l3, Ube2v2, Ube4a,
Ube4b, Ubl4a, Ublcp1, Ubr3, Ubxn2a, Uchl1, Ucp2, Uevld, Uhmk1, Unc119, Usp28, Usp34, Usp45, Usp9x, Uvrag, Vamp1, Vasp, Vegfa, Vegfd, Vezf1, Vim, Vma21, Vps33a, Vps53, Vps72,
Wapl, Washc4, Wbp1, Wbp2, Wdfy1, Wdr13, Wdr41, Wdr6, Wnt9a, Wrap73, Wtap, Xbp1, Xrcc5, Xtbd1, Yap1, Ypel2, Zbed4, Zbtb26, Zbtb41, Zc3h6, Zcchc24, Zdbf2, Zdhhc18, Zdhhc3, Zdhhc4,
Zfand3, Zfhx3, Zfp91, Znrf2, Zxdc

Study: GSE14691
